Organism: Homo sapiens
Source: Enrichr library RummaGEO DrugPerturbations 2025
Set type: genes differentially expressed after treatment with a drug or compound
Resource: https://rummageo.com/

Up-regulated or higher (904):
BTBD8, FAM149A, CYP4V2, SEMA4F, SLC35E2B, ANAPC11, MIA3, VMAC, RPRM, MEGF8, CUEDC2, LMNB2, DUSP16, EPHA5, VPS39, USP40, C10orf95, FRY, RNFT1, TBC1D19, OR2W3, MAGEA10, MRGPRF, MIB2, DHFR2,
ZNF18, TIRAP, TMEM143, CYSRT1, CYB5R1, DYRK1B, LZTS2, LENG9, CHMP1B, CPM, RBCK1, SIRT7, JHY, MYO1G, GPX7, MORN4, ARVCF, LIN37, GPR158, RRAGA, ARSD, IQCN, DLK2, CCDC106, UBL4A,
TLCD5, LCTL, KIAA0319, PABIR3, TMEM230, CACNA1H, FYB1, ATG9A, DNAI7, POLL, CBLN3, KAZALD1, TP53INP1, LRRC15, ADAM17, POMT1, CEND1, SMIM19, NFIL3, NLRX1, CEBPD, GLI4, USP20, BSCL2, THAP8,
AGTRAP, DNASE1L1, PLPP6, COXFA4L2, PXMP2, SNX21, NXPE3, WFDC3, TBKBP1, EVA1B, PLPP7, MAGEL2, KDM4B, CNOT12, MXD4, SYTL2, DNAJC4, NCKAP5L, NDRG4, CGB5, ZKSCAN1, SQSTM1, PLD3, TLCD1, TADA3,
AHNAK2, FAM3A, EPOR, PKD1L1, PIK3C2B, ZNF524, FLT3LG, BBS4, C10orf67, METRN, PRKAB2, SMUG1, ABHD8, HAGHL, TUBA4A, SMIM14, MTUS1, DTX3, IRF2, SCG5, GNAI2, SPAAR, KCNAB2, TREH, CXCL12,
TINF2, LIPG, RUNX2, PNRC1, COA5, GTF2IRD2B, PHLDB1, CREB3L1, CCDC28A, ZSWIM3, MOSPD3, STRADA, ORAI3, RAB30, NFASC, ASB8, RNF144B, PEDS1, GOPC, UGT2B7, TREML2, WARS1, IL31RA, ACBD4, SPATA20,
BAMBI, TOM1, EHD2, ZFHX2, GCNT1, SERPINB1, COL11A2, ROS1, THNSL2, LRRC23, ANKRD24, ZNF608, MLLT11, C11orf71, YPEL3, AK1, STK16, MN1, FTCDNL1, LACTB, CRELD1, COL24A1, CLCN4, RFNG, PABPC5,
ELOF1, AHRR, LURAP1L, PORCN, NIPSNAP3A, RGS11, ODAM, ITPKC, DCAF10, CASZ1, PAFAH2, GPX3, PHLDA3, UGCG, ST14, TCTA, ACCS, NREP, CGB7, SIPA1L2, DPP3, TGFB1, TBCK, YIPF2, CCN5,
TMEM223, TMEM101, GSDMD, CYP4F11, GOLGA8S, CGB8, EXOC3L4, SYT1, ZNF581, PEX11B, MYL5, ALDH2, PNPLA6, ZNF517, TMEM150A, RASGEF1A, GALNT8, KCNH8, SLC25A35, ZP3, AJM1, PGPEP1, ZFTRAF1, IMMP2L, TRIM16,
FBXW4, AGPAT4, VPS9D1, PBLD, PPP2R5B, CACFD1, SLC25A18, PNPLA8, HIBADH, KLC4, HSD17B4, PIKFYVE, AGA, DDR1, LRRC41, TMEM217, SIX5, VPS8, SLC2A6, DNAJB2, SELPLG, GLT8D1, PHYKPL, ATP1B1, NNMT,
VIPAS39, ACADVL, MAPRE3, OTUD1, BORCS6, ZNF44, AK9, GATA6, ADD3, SLC2A12, PLPP1, NFE2L1, MAGED1, SPTAN1, PYGO2, EGLN3, DALRD3, LGALS3, FBXL2, DAZAP2, H2AJ, PHPT1, STAT6, AP1G2, MTFR1L,
SEMA6C, BABAM2, SLC6A9, RNPEP, PLA2G4C, ZNF775, NCOA4, IRF5, LETMD1, LDAH, GSTA4, DNAI3, PPP1R21, PHYH, AJUBA, EDEM2, PLSCR3, AIFM2, SLC38A10, BLVRB, ZKSCAN3, NME3, FAH, NAT14, PIGV,
HEATR5A, CYB561D1, ACOX3, BCL3, CYB5D2, RXRA, TP53INP2, TCP11L2, PCDHB15, CRIPT, HCFC1R1, MARCHF9, ZNF385A, NDST2, JMJD7, KCNK3, NFE2, ACOT8, WASHC3, TRAF1, NRBP1, PLPP3, CREB3L4, ACSL1, C17orf100,
ALDH4A1, SLC12A6, TRIP6, CLEC2D, RAB7B, PKP3, HNF4G, STK31, FCHSD1, ZNF319, CYP1B1, POLR3GL, SLC25A20, ADA, CORO1B, CCDC85B, TALDO1, A1BG, CIMAP2, GASK1B, ENPP4, LGALS1, MAF, KRABD3, PEX39,
IKBKG, PXK, ZSCAN30, HRCT1, ABCB8, GLIS1, TRPC4AP, PARP3, METRNL, FAXDC2, NDUFA13, PAPLN, ZDHHC24, TPK1, RAB27B, EIF4E3, LUM, EGFL6, DNASE2, CCDC71, CADM1, AP5Z1, GPR108, APH1B, C3orf18,
HOOK2, PTK6, ACTL10, TMEM187, KCTD21, GMPR2, SLC16A4, RHCE, HPSE, RNASEL, KAT14, C1orf56, ADORA3, H6PD, TREX1, REEP6, IL17RC, RWDD2A, ZKSCAN4, NQO2, MAP1LC3A, ASS1, TRIM68, PSEN2, ANKRA2,
STOX2, CGB2, MMAB, RAB4B, POLD4, TNIP3, TAF10, IP6K2, LZTS3, PGLYRP2, ABCC10, MCC, NECTIN4, NCOA7, IFT43, ABCA3, L3HYPDH, CASP10, ADAMTSL5, SPATA31H1, CHMP2A, AP2M1, DZIP3, NUDT22, RAB5B,
DHRS12, ACOT13, ZBTB5, SLC41A2, ZHX2, PSKH1, ANAPC16, PGAP3, CCDC24, NBDY, HIKESHI, HGSNAT, SEMA3C, TMEM167B, ALPG, LRP1B, DISP2, EXOC6B, FOXC1, PSD4, INPPL1, SATB1, ADPRHL1, CGB3, NOTUM,
IP6K3, ALDH3B1, ZNF491, HADHB, ELF3, KCNT2, EXD2, SLC44A4, KRTCAP2, ASAH1, HMOX1, ACAD10, HERPUD1, LMO4, DISP1, ZNF579, FETUB, WHR1, ERBB2, GTF2H5, ARFIP2, ZER1, KCNA10, B4GALT1, BBLN,
DEPP1, SPATA4, PANO1, CASTOR1, SEL1L3, TNK1, ADM2, TBXA2R, ZNF497, NRSN2, MUC1, TMEM260, ARRDC1, RAB11FIP4, TMEM42, SLC50A1, PLB1, MOB3C, TSPAN31, TUBA1A, FIS1, PANX2, DAGLB, PCYOX1L, AQP3,
RBKS, KLLN, STK32A, ADCY5, GGACT, MS4A4E, DPM3, ANXA2, SULF1, TMEM37, CPE, BTG2, FGB, SPACA9, KIAA0319L, WFDC2, PAAF1, METTL25B, LMBR1L, CADPS, TUBAL3, NADSYN1, SLC25A37, GDE1, SLC16A5,
PRDX5, BAZ2B, LDAF1, JAKMIP3, ATG4A, CLIP4, LRRC17, RARG, MIEF2, ATP1A2, CYBC1, FMOD, TNFAIP2, DDR2, SIRT2, ACADS, SLC25A42, HSPB8, ZMYND12, TPGS1, DAPP1, NEBL, TCP11L1, TMPRSS2, ZNF425,
FOXD4L6, YIF1A, ZNF446, LARP6, PDGFRB, LRRC27, RNASEH2A, SUOX, ARL6IP5, FMO5, FBXL15, VPS45, LLGL2, RASSF4, WDR45, DMRTA1, GPX4, DCBLD1, PHF21A, NTN4, PLTP, TGFB3, PSMB10, SLC68A1, SUMF2,
GSTK1, DNAJC28, ECHDC2, ROM1, STIM1, BSDC1, SNX17, DNPH1, CCDC88B, ARMH4, GPR137, ABCD4, LRSAM1, GPR37L1, OVOL2, PIGB, ULK1, BKGD, RAB9B, TMEM219, AIF1L, ADAMTS15, FAM131A, TRPT1, FMO4,
TMEM134, TRIM46, NDUFA2, MAGI2, B3GALT4, MXRA7, TRAPPC1, NFATC4, XKR6, NIPSNAP1, EGFL7, SGSM3, TMUB2, SNPH, TG, MYO15B, CYP27A1, FTH1, ART4, TTC29, PTPRN, GNAZ, ACOX1, SLFN5, TAX1BP1,
RNASEK, FOLR2, TMEM35B, CAPN1, DYNC1I1, TMEM106A, NOL3, TNFRSF9, ZNF219, BBS2, ANXA4, SIDT2, PINK1, ABCB6, BHLHE41, RBM4, ZNF233, GGT1, LAMTOR2, ATF6B, PAPPA2, VAMP5, VAT1, CCNDBP1, HMGCL,
TMEM102, METTL23, P2RX4, ICA1, ACAP1, DHRS3, KLHL22, KLHL3, HOXB13, ATRAID, SDK1, PPFIBP2, PGAM2, PRAF2, PCBP4, YIPF3, OPTN, CUL7, NDUFB5, SCAMP2, MYLK, OSCAR, MIDN, HDAC10, TRIM47,
ERMAP, SPSB3, ZFYVE1, ING4, HTATIP2, CC2D1B, NUDT17, PDGFB, ARMC9, TCAF1, CLIP3, MPV17, EXOC3, CLTCL1, SIRT4, VILL, FTL, HEXIM2, GXYLT2, BMF, SMIM10L2B, ZNF763, OR6F1, GDF5, CCDC28B,
RSPH3, MARVELD1, CHI3L2, SYNPO, SPTLC3, EDIL3, PGLS, BEST1, PRKCSH, REEP2, SDR39U1, ABHD4, DCN, BRK1, TRADD, HECW2, WDR13, HERC4, MTMR11, THTPA, SPTBN5, PTPRK, ATOSA, FBXO10, ABAT,
TCHH, DNAL4, POU6F2, KBTBD3, SDSL, TLN2, LBX2, TTLL7, TMEM175, MVP, CHURC1, SLC37A1, BDH2, WBP1L, DCP1B, KRCC1, SAT2, DACT1, NRXN2, CLPSL1, BBC3, C1RL, NUDT16L1, FLOT1, CDK5R2,
NUMBL, MGST2, SERPINA5, FAM47E-STBD1, WFDC5, SHKBP1, KLHDC2, YIPF1, MMP11, PSME1, ZNF181, TP53, STON1, ZNF773, TBC1D10A, NPAS3, FLYWCH1, PCNX2, SPATA2L, ZNF133, TP53I3, ZBTB7B, ECH1, ANXA9, QPCT,
ST6GALNAC2, DNAJC1, DUSP8, AKR1B1, DCTN3, CCDC90B, VAMP8, COPG1, TMEM9, ETFRF1, CDK5, NUPR1, ARMCX6, DGKQ, TRIM58, ELAPOR2, RPP25L, ARMCX3, DPP4, RNF41, RNF146, RNF224, BCL2L13, ARMC7, GJA1,
GPC1, KHNYN, NIT1, PCYT2, PM20D1, PEX11G, GABARAP, SLC17A5, SYNC, ARMCX1, CXXC5, VPS28, HSD3B7, LHB, ELMOD1, GANC, C5orf46, TMEM88, TLCD2, MRAS, RXRB, COPE, WDR25, ZNF513, MRTFA,
RNF187, SPSB2, PTGFR, ALDH6A1, PYHIN1, SERPINB6, TFEB, TRAPPC13, DECR1, SLC52A1, ZNF837, GFRA3, FHIP2B, GABRB3, CCDC32, KCTD11, DNAH5, C1QTNF1, C8orf82, SLC39A11, PGM3, MAGED2, SIPA1, IFT70B, STUB1,
SOD2, AMBN, DGLUCY, TNFSF12, SHISA4, LIMCH1, FAM114A1, KLHDC1, MYOM3, DGKA, GSTT1, SESN2, EIF4EBP3, MIEN1, JOSD2, COQ6, HTRA2, BTC, PCSK4, CALCOCO1, TMEM129, CARD6, FSTL3, IL10RB, ATF3,
INPP5J, DHRS1, CAPNS1, SURF1, GSTZ1, PEX12, GALC, BEND6, ADCK1, ZSCAN2, COL16A1, VSIR, HEXIM1, ACOT2, CCDC127, GCNT2, PLXNC1, TRIM6-TRIM34, ANK2, PBX1, RNF135, VWA7, FLVCR2, NEFL, SPG11,
NUDT18, HOGA1, WBP1, DTNA

Down-regulated or lower (1591):
AADAT, AASDHPPT, AATF, ABCB10, ABCE1, ABCF1, ABHD17B, ABHD17C, ABI3, ABTB2, ACD, ACLY, ACOT7, ACOX2, ACTN1, ADAMTS3, ADAT2, ADCY8, ADNP2, ADORA1, ADORA2B, ADSS2, AEN, AFAP1L1, AFG2A,
AFG3L2, AGAP3, AGFG1, AGO2, AGPAT5, AHCTF1, AJAP1, AK2, AK5, AK6, AK8, AKAP1, ALKBH2, ALYREF, AMER1, ANAPC1, ANKLE1, ANKRD27, ANLN, ANP32A, AP1AR, AP1S2, APEX2, API5, APLN,
APPL1, AREG, ARF6, ARHGAP10, ARHGAP12, ARHGAP19, ARHGAP22, ARHGAP39, ARHGEF26, ARHGEF28, ARHGEF39, ARHGEF4, ARIH2, ARL13B, ARL5A, ARL5B, ARL6IP6, ARMC1, ARMH2, ARNT2, ARPC5L, ARPP19, ARRB1, ARRB2, ASAH2B,
ASDURF, ASF1B, ASPNAT, ATAD2, ATAD3A, ATAD3B, ATAD5, ATG3, ATP11A, ATP13A3, ATP2B1, ATP6V1C1, AUNIP, AURKB, AXIN1, AZIN1, B3GALNT2, B3GALT5, B3GLCT, B4GALT2, B4GALT6, BAG3, BAG4, BAG5, BAIAP2L1,
BAIAP2L2, BARD1, BATF3, BAZ1A, BAZ1B, BCAR3, BCCIP, BCL2, BCL7A, BDH1, BDP1, BEND3, BICD2, BIRC5, BLM, BMS1, BOP1, BRCA1, BRCA2, BRCC3, BRD1, BRI3BP, BRINP2, BRIP1, BRIX1,
BRMS1L, BTF3L4, BUB3, BUD13, BYSL, BZW1, C13orf46, C18orf54, C1D, C1orf174, C1orf226, C1orf52, C21orf58, C2orf69, C4orf46, C5orf34, C8orf33, C8orf58, C9orf40, CACUL1, CACYBP, CALM1, CALM3, CAMSAP1, CAPN2,
CARNMT1, CASP2, CASP8AP2, CBFB, CBX1, CBX2, CBX3, CCDC117, CCDC138, CCDC15, CCDC59, CCDC82, CCDC86, CCNA2, CCND1, CCNE1, CCNE2, CCP110, CCSAP, CCT5, CCT6A, CD44, CDC123, CDC14A, CDC23,
CDC25A, CDC27, CDC45, CDC5L, CDC6, CDC7, CDCA4, CDCA5, CDCA7, CDCA7L, CDH4, CDK1, CDK12, CDK14, CDK2, CDK2AP1, CDK5R1, CDK6, CDK8, CDKN2D, CDT1, CEBPZ, CELF1, CEMIP, CENPA,
CENPK, CENPL, CENPO, CENPP, CENPQ, CENPU, CEP128, CEP135, CEP152, CEP170, CEP41, CEP72, CEP76, CEP85, CEP85L, CERK, CERS6, CFAP20, CFAP45, CFAP97, CHAF1A, CHAF1B, CHAMP1, CHCHD3, CHCHD4,
CHD1, CHD7, CHEK1, CHERP, CHML, CHORDC1, CHRAC1, CHRNA3, CHRNA5, CHST2, CHUK, CIMIP2C, CIP2A, CISD2, CITED4, CKAP2, CKLF, CKS1B, CKS2, CLIC1, CLSPN, CLUH, CMKLR1, CMTM7, CNBP,
CNKSR2, CNOT3, CNOT6, CNOT6L, CNOT7, CNOT9, CNRIP1, CNST, COA1, COA7, COASY, COIL, COL13A1, COL4A2, COPRS, CORO1C, CORO2A, CORO2B, COTL1, CPAP, CPOX, CPSF6, CPSF7, CRY1, CSE1L,
CSGALNACT2, CSK, CSNK2A2, CSPG4, CTBP2, CTCF, CTDSPL, CTDSPL2, CTNNBIP1, CTPS1, CTSW, CUL1, CUL3, CUL4A, CYB5B, CYP51A1, CYRIB, DAB2IP, DAZAP1, DBF4, DBR1, DCAF1, DCBLD2, DCK, DCLRE1B,
DCP2, DCTPP1, DCUN1D5, DDIAS, DDX1, DDX10, DDX18, DDX20, DDX23, DDX3X, DDX52, DDX55, DDX56, DEK, DEPDC1B, DESI2, DFFA, DGCR8, DGKH, DHCR24, DHODH, DHRS13, DHTKD1, DHX15, DHX33,
DHX34, DHX9, DIAPH1, DIAPH3, DIMT1, DIS3, DKC1, DLAT, DNA2, DNAAF5, DNAJA2, DNAJB6, DNAJC11, DNAJC2, DNAJC5, DNAJC9, DNMT1, DNPEP, DNTTIP2, DOCK4, DONSON, DOT1L, DPYSL2, DPYSL5, DR1,
DSCC1, DSN1, DTL, DUS4L-BCAP29, DUSP12, DUSP4, DUSP5, DUSP6, DUSP7, DUSP9, DUT, DVL1, DZIP1, E2F1, E2F2, E2F3, E2F6, E2F7, E2F8, EBF3, EBNA1BP2, ECT2, EDRF1, EED, EEF1E1,
EEF2KMT, EEIG2, EFHD2, EFNA5, EGFR, EGR1, EHBP1L1, EI24, EIF1AD, EIF1AX, EIF2S1, EIF3A, EIF3B, EIF3J, EIF4A3, EIF4E, EIF4G1, ELAVL1, ELOVL2, ELOVL5, ELOVL6, EMB, EME1, EML4, EMP1,
ENOPH1, ENTPD1, ENTR1, EPB41L4B, EPHB4, ERCC6L, ERI1, ERRFI1, ESCO2, ESF1, ESM1, ETF1, ETV1, ETV4, ETV5, EVI2B, EXO1, EXOC3L2, EXOC6, EXOSC2, EXOSC7, EXOSC9, EZH2, F3, FABP5,
FAM111A, FAM111B, FAM161A, FAM216A, FAM3C, FAM76B, FAM81A, FAM9B, FANCA, FANCB, FANCC, FANCG, FANCI, FANCL, FANCM, FAR1, FAR2, FARSA, FASN, FASTKD3, FBXO43, FBXO45, FBXO5, FCHSD2, FCRLB,
FEN1, FGFRL1, FIGNL1, FIP1L1, FJX1, FKBP4, FKBP5, FLVCR1, FOSL1, FOXC2, FOXD1, FOXD2, FOXK1, FRMD4B, FSCN1, FST, FUBP3, FUS, FZD9, G2E3, G3BP1, GABPA, GABPB1, GALNT14, GAR1,
GATAD2A, GBX2, GCFC2, GDNF, GEMIN4, GEMIN5, GFOD1, GGCT, GID4, GINS1, GINS2, GINS3, GINS4, GJD3, GK5, GLCE, GLI2, GLO1, GLRX5, GMNN, GMPS, GNB5, GNE, GNG12, GNG4,
GNL2, GNL3, GNPNAT1, GOLIM4, GON7, GPANK1, GPN3, GPR153, GPR3, GPR55, GPRIN1, GRAMD1B, GRAMD1C, GRK5, GRPEL1, GRPEL2, GRSF1, GSPT1, GTF2H2C, GTF3A, GTF3C5, GTPBP3, GTPBP4, HACD3, HASPIN,
HAT1, HAUS1, HAUS2, HAUS3, HAUS6, HAUS7, HAUS8, HDAC2, HDGFL2, HELLS, HHEX, HIC1, HID1, HIRA, HIVEP3, HJURP, HLTF, HMGA2, HMGCS1, HMGXB4, HNRNPAB, HNRNPD, HNRNPDL, HNRNPF, HNRNPL,
HNRNPR, HNRNPU, HOMER1, HOXA2, HOXA3, HOXB2, HROB, HS3ST3A1, HS6ST2, HSD11B2, HSD17B11, HSD17B12, HSP90AA1, HSPA13, HSPA14, HSPA1B, HSPA8, HSPE1, HSPH1, HYLS1, ICE1, IDH3A, IER3IP1, IGF2BP1, IGSF3,
IL17RD, IMP4, IMPA1, ING1, ING3, INPP5F, IQSEC1, IRX3, ITGB5, ITPRIPL1, JADE1, JADE2, JMJD6, KBTBD2, KBTBD8, KCNC4, KCNG3, KCNH1, KCNH8, KCNJ12, KCNN4, KCNQ5, KCTD15, KCTD3, KCTD6,
KDM2B, KDR, KDSR, KHSRP, KIAA1586, KIAA1958, KIF11, KIF15, KIF18A, KIF18B, KIF1A, KIF20B, KIF23, KIF24, KIF2A, KIF3C, KIF5B, KLF16, KLHL15, KLHL23, KLHL31, KLHL8, KMT5A, KNOP1, KNSTRN,
KNTC1, KPNA1, KPNA2, KPNA3, KPNA4, KPNB1, KRI1, KRR1, L2HGDH, LAPTM5, LARP4, LARP4B, LCLAT1, LCOR, LCORL, LDLR, LDLRAD3, LEAP2, LETM2, LHX4, LIMS1, LIN28B, LIN52, LIN54, LIN9,
LMNB1, LMNB2, LMTK2, LONP1, LONRF3, LPL, LRATD2, LRIF1, LRIG1, LRP5, LRP8, LRPPRC, LRR1, LRRC53, LRRC58, LRRC59, LRRC8B, LRRC8C, LSG1, LSM11, LSM12, LSM14A, LSM6, LTV1, LUC7L2,
LUC7L3, LYAR, LZIC, MACF1, MAD1L1, MAD2L1, MAD2L2, MAFF, MAGOHB, MAK16, MALSU1, MALT1, MAML3, MANEA, MANSC1, MAP3K1, MAP3K21, MAP3K5, MAP3K9, MAP7D3, MAPK8, MAPK9, MAPKAPK3, MARCHF4, MASTL,
MAT2A, MBOAT1, MCIDAS, MCM10, MCM3, MCM4, MCM5, MCM6, MCM7, MCM8, MCM9, MCMBP, MCPH1, MCUB, MCUR1, MEAF6, MED30, MELK, METAP1, METTL1, METTL16, MEX3C, MFHAS1, MFN2, MFSD2A,
MGME1, MICAL3, MIER3, MIMS1, MIS12, MIS18A, MIS18BP1, MIX23, MLPH, MLXIPL, MMS22L, MND1, MNX1, MOB1B, MOB4, MORC2, MOSMO, MPHOSPH10, MPHOSPH6, MPP2, MPP3, MPRIP, MRE11, MRGBP, MRPL18,
MRPL19, MRPL20, MRPL3, MRPL42, MRPS2, MRPS26, MRPS30, MRPS34, MRPS35, MRPS5, MRTO4, MSANTD2, MSH2, MSH6, MTA2, MTAP, MTBP, MTF2, MTFP1, MTFR1, MTFR2, MTHFD1, MTMR12, MTMR4, MTMR6,
MTPAP, MTREX, MTRR, MYB, MYBBP1A, MYBL1, MYBL2, MYC, MYEOV, MYH10, MYH15, MYO19, MZT1, N4BP2, NAA15, NAA16, NAA20, NAA25, NAA50, NACC1, NADK2, NAE1, NAF1, NAMPT, NANP,
NAP1L4, NASP, NBEAL2, NBPF10, NBPF15, NBPF8, NCAPD3, NCAPG, NCAPG2, NCAPH, NCKAP1, NCOR2, NDC1, NEDD1, NEDD4L, NEIL3, NEK7, NELFCD, NEMP1, NES, NETO2, NF2, NFYA, NFYB, NGDN,
NHLRC2, NHSL1, NIP7, NKRF, NMD3, NOC3L, NOL10, NOL11, NOL12, NOLC1, NOM1, NOP14, NOP16, NOP56, NOP58, NOS1AP, NPAS2, NPAT, NPPC, NPR2, NRG2, NRGN, NRM, NSD2, NSMCE4A,
NSUN2, NT5E, NTMT1, NTSR1, NUDC, NUDCD1, NUDT15, NUDT21, NUDT5, NUFIP1, NUFIP2, NUP153, NUP155, NUP160, NUP188, NUP205, NUP35, NUP43, NUP50, NUP54, NUP58, NUP62, NUP85, NUP88, NUP93,
NUP98, NUS1, NVL, NXT1, OAT, OBI1, OLIG2, ORC6, OSBPL11, OSBPL6, OSBPL8, OSR2, OTUD4, OTUD6B, OXGR1, P2RX5, P2RY1, PA2G4, PACSIN2, PAICS, PAK1IP1, PALB2, PALD1, PALS2, PANK3,
PAPOLA, PAQR3, PAQR4, PARD6G, PARP2, PARPBP, PAXBP1, PAXIP1, PBK, PBX3, PCBP1, PCGF6, PCID2, PCNA, PDE10A, PDE12, PDE4D, PDE8A, PDE9A, PDGFRA, PDLIM5, PDP2, PDS5A, PDS5B, PDZD8,
PECAM1, PELP1, PES1, PFKP, PGAM5, PGF, PGM2, PHAX, PHC2, PHF10, PHIP, PHLDA1, PHLDA2, PHLPP2, PHRF1, PHTF2, PIGW, PINX1, PIP5K1A, PITPNB, PKMYT1, PKN1, PKP4, PLAGL2, PLCG1,
PLCL2, PLEKHG3, PLIN4, PLK3, PLK4, PLP2, PLS1, PM20D2, PMAIP1, PMEPA1, PNN, PNO1, POC1B, POC1B-GALNT4, POGK, POGLUT3, POLA1, POLD1, POLD2, POLD3, POLE, POLE2, POLE3, POLK, POLR1A,
POLR1B, POLR1E, POLR1G, POLR2D, POLR2H, POLR3E, POLR3G, POLR3K, POP7, POTEB3, POU2F1, POU3F2, PPAN-P2RY11, PPARG, PPARGC1B, PPFIBP1, PPM1F, PPM1G, PPME1, PPP1CC, PPP1R8, PPP2R5E, PPP3R1, PPP4R1, PPP4R2,
PPP4R3A, PPP5C, PPP6R3, PPRC1, PPY, PRDX3, PRELID3B, PREX1, PRIM1, PRIM2, PRKAA1, PRKAR2B, PRMT2IP, PRPF3, PRPF31, PRPF38B, PRPF4, PRPS2, PRXL2B, PSMC3IP, PSMD12, PSME3, PSMG1, PTBP1, PTBP3,
PTCH1, PTDSS1, PTGES3, PTMA, PTP4A1, PTP4A2, PTPN12, PTPN14, PTPN3, PTPN9, PTPRF, PUM2, PUM3, PURA, PUS1, PUS7, PWP2, PXDN, QRFPR, QRICH1, QSER1, QTRT2, RAB33B, RAB39A, RAB3B,
RAB8A, RABEP1, RACGAP1, RAD18, RAD21, RAD23B, RAD51, RAD51AP1, RAD54B, RAD54L, RAET1E, RAN, RANBP1, RAP1GDS1, RAPGEF3, RAPGEF5, RAPH1, RASA2, RASA3, RASSF3, RASSF8, RAVER2, RBBP4, RBBP8, RBFA,
RBL1, RBM12, RBM14-RBM4, RBM15, RBM17, RBM25, RBM27, RBM28, RBM38, RBM39, RBM8A, RBPJ, RCC1, RCC2, RCHY1, RCL1, RCOR1, RDH10, RECQL4, RELL1, REPS1, REV1, REXO4, RFC2, RFC3,
RFC4, RFC5, RFK, RFWD3, RGS10, RHEBL1, RHNO1, RHOBTB2, RHPN2, RINT1, RIOK1, RIOX1, RLIG1, RMI1, RMI2, RNASE12, RNASEH1, RNF125, RNF138, RNF157, RNF168, RNF182, RNF2, RNF8, RNGTT,
RNPS1, RPAP3, RPF2, RPGR, RPIA, RPP25, RPP30, RPRD1A, RPS6KA1, RPS6KA5, RRAD, RRM1, RRM2, RRP15, RRP1B, RRP7A, RRS1, RSBN1L, RSL1D1, RUMY2, RUMY3, RUMY4, RWDD4, RXFP3, RYK,
SAAL1, SACK1D, SACM1L, SACS, SAFB, SAMD1, SART3, SASS6, SAV1, SBNO1, SCAF4, SCML1, SCML2, SCO1, SDC1, SDE2, SDHAF3, SEC23IP, SEC24B, SEH1L, SELENOI, SEMA4D, SEMA7A, SENP1, SENP3,
SEPTIN11, SERBP1, SERPINB7, SERTM1, SET, SETD3, SF1, SF3A1, SF3A3, SF3B2, SFMBT1, SFRP1, SFXN1, SGK3, SGO1, SGTA, SH2B3, SH2D1B, SH2D2A, SH2D5, SH3RF3, SH3TC2, SHCBP1, SHISA3, SHLD2,
SHQ1, SHROOM2, SHROOM3, SIGMAR1, SIMC1, SINHCAF, SIPA1L3, SIRPB1, SIX1, SIX4, SKA1, SKA2, SKA3, SLBP, SLC16A10, SLC17A9, SLC19A1, SLC1A3, SLC20A1, SLC25A13, SLC25A15, SLC25A19, SLC25A24, SLC25A32, SLC25A33,
SLC25A40, SLC26A2, SLC29A1, SLC35F2, SLC36A4, SLC39A10, SLC43A3, SLC7A8, SLCO4A1, SLF1, SLF2, SLFN11, SLITRK4, SLK, SLMAP, SLTM, SLX9, SMAD5, SMARCA4, SMARCAD1, SMC1A, SMC3, SMC4, SMC5, SMC6,
SMCHD1, SMIM13, SMIM15, SMNDC1, SMOX, SMPD4, SMTN, SMURF2, SMYD2, SMYD4, SNAPC1, SND1, SNRNP48, SNRNP70, SNRPA1, SNRPB2, SNRPD2, SNRPD3, SNTB2, SNX30, SNX9, SOCS6, SOWAHC, SP3, SP4,
SPATA31D4, SPC24, SPC25, SPDL1, SPIN4, SPINDOC, SPIRE2, SPOPL, SPRED1, SPRED2, SPRY2, SPRY4, SPSB4, SPTB, SPTLC2, SRGAP1, SRPK1, SRPX, SRRM1, SRSF1, SRSF10, SRSF11, SRSF2, SRSF4, SRSF6,
SRSF7, SRSF9, SSBP4, SSX2IP, ST3GAL6, STARD7, STARD8, STAU1, STIL, STIP1, STK10, STK17A, STK17B, STK24, STK35, STK39, STRN, STT3B, STX1A, STX2, STXBP1, SUMO2, SUN1, SUPT16H, SUV39H1,
SUV39H2, SWAP70, SYDE2, SYNCRIP, SYNE3, SYTL5, TACC1, TACC3, TAF1A, TAF3, TAF4, TAF5, TAF5L, TANGO6, TASOR2, TBC1D1, TBC1D31, TBC1D4, TBL1X, TBP, TCERG1, TCF19, TCF20, TCF7L1, TCHP,
TCOF1, TCP1, TDP1, TEAD1, TEAD4, TEDC1, TENT4A, TENT4B, TERT, TEX10, TEX15, TEX30, TFAM, TFAP2C, TFAP4, TFB2M, TFDP1, TFRC, TGFA, TGFBR3, TGM2, THAP12, THAP4, THOC3, THOP1,
THRAP3, THSD4, THUMPD2, TICRR, TIMM21, TIMM8A, TINAGL1, TIPIN, TLNRD1, TLR4, TMA16, TMEM163, TMEM170A, TMEM201, TMEM209, TMEM243, TMEM33, TMEM38B, TMEM68, TMEM70, TMEM97, TMPO, TMTC4, TMX1, TMX4,
TNFRSF10A, TNFRSF21, TNFRSF6B, TNPO1, TOMM40, TONSL, TOP1, TOP3A, TOPBP1, TOX2, TP73, TPM3, TPP2, TRA2B, TRHDE, TRIM33, TRIP13, TRMT11, TRMT6, TRUB1, TSEN2, TSEN54, TSLIG3B, TSPAN12, TSPAN14,
TSR1, TTC7B, TTF1, TTF2, TTI1, TTLL12, TUBA1B, TUBB4B, TUBG1, TUBGCP3, TUBGCP4, TXLNG, TXNL4A, TYMS, TYW3, U2AF1, U2AF2, U2SURP, UAP1, UBA2, UBA5, UBA6, UBAC1, UBALD2, UBASH3B,
UBE2D2, UBE2G2, UBE2I, UBE2J1, UBE2K, UBE2N, UBE2T, UBE3A, UBE3C, UBL4A, UBN1, UBR7, UCHL5, UCK2, UHRF1, UMPS, UNG, URB2, USP1, USP3, USP32, USP37, USP39, USP46, USP48,
USP53, USP54, USP7, UTP11, UTP15, UTP18, UTP23, UTP4, UXT, VAV2, VBP1, VDAC1, VGF, VKORC1L1, VMA21, VPS36, VRK1, VSNL1, WAPL, WASF1, WDFY2, WDHD1, WDR12, WDR20, WDR3,
WDR36, WDR4, WDR43, WDR5, WDR62, WDR75, WDR76, WEE1, WNK4, WNT5B, WT1, WWC2, WWTR1, XDH, XPO1, XPO4, XPO5, XRCC2, XRCC3, XTBD1, YAF2, YEATS4, YLPM1, YTHDC1, YTHDF2,
YWHAH, YY1, ZBED4, ZBTB2, ZC3H13, ZC3H14, ZC3H15, ZC3H18, ZCCHC14, ZCCHC4, ZDHHC20, ZDHHC3, ZEB1, ZFP36L2, ZGRF1, ZIC1, ZIC2, ZIK1, ZIM2, ZMPSTE24, ZMYND11, ZMYND19, ZNF100, ZNF121, ZNF141,
ZNF143, ZNF146, ZNF180, ZNF215, ZNF217, ZNF232, ZNF257, ZNF273, ZNF283, ZNF367, ZNF430, ZNF473, ZNF492, ZNF511, ZNF519, ZNF530, ZNF544, ZNF551, ZNF566, ZNF569, ZNF614, ZNF639, ZNF678, ZNF681, ZNF695,
ZNF714, ZNF724, ZNF726, ZNF729, ZNF732, ZNF770, ZNF829, ZNF85, ZNF850, ZNF90, ZNF98, ZNRF3, ZRANB2, ZW10, ZWILCH, ZWINT

Gene list: GSE130396 1 V 6 NERATINIB HUMAN
Study: GSE130396
